Organism: Homo sapiens
Source: Harmonizome dataset Tahoe Therapeutics Tahoe 100M Perturbation Atlas
Set type: drug perturbation
Association: gene-drug perturbation associations by differential expression of gene following drug perturbation
Measurement: gene expression by RNA-seq

Increased expression (100):
GRB10, POTEF, IGFBP3, FTH1, ERO1A, TSC22D2, ANXA2, TMSB10, KRT8, LAMB3, NPEPPS, LMO7, FTL, SEMA3B, TOP1, ZFP36L1, BASP1, BHLHE40, MBOAT2, SMURF2, KDM5B, TM4SF1, CLIC1, SDC4, IFITM1,
TANC2, UBE2E1, KLF6, CSTB, KRT7, ACTG1, KMT2E, CTSB, HLA-A, SOX4, GNAS, PGK1, RPL4, ITGA3, RBPJ, COPA, FNBP1L, TACSTD2, SMURF1, AHNAK, PLAU, BCL2L1, F11R, FAM13A, ITPR3,
WASF2, GNB1, OSBPL3, MSI2, RNF145, PTPRF, RPL35A, FNDC3B, LIMCH1, AKAP13, FAM162A, H1-0, MMAB, FBXL2, ARHGAP29, ATP2B4, TP53BP2, B4GALT5, RRAS2, IFITM3, HILPDA, F3, JUN, GPRC5A, SAMD4A,
AHNAK2, NEDD4L, MCU, TTC9, MORF4L1, CAVIN1, SH3RF1, CD59, GNPDA1, TMEM123, ENO2, PFKFB4, MARCHF6, SH3KBP1, PRRC1, IRF6, BZW1, BCAR3, MCTP2, FAM3C, KMT2C, CD2AP, ARF1, S100A10, UBAP2L

Decreased expression (100):
- HSP90B1 (heat shock protein 90 beta family member 1)
- NDRG1 (N-myc downstream regulated 1)
- NPM1 (nucleophosmin 1)
- HSP90AA1 (heat shock protein 90 alpha family class A member 1)
- NAMPT (nicotinamide phosphoribosyltransferase)
- ITGA2 (integrin subunit alpha 2)
- GOLGA4 (golgin A4)
- DCBLD2 (discoidin, CUB and LCCL domain containing 2)
- RPS6 (ribosomal protein S6)
- ASPH (aspartate beta-hydroxylase)
- FN1 (fibronectin 1)
- PABPC1 (poly(A) binding protein cytoplasmic 1)
- TOP2A (DNA topoisomerase II alpha)
- RPS2 (ribosomal protein S2)
- HSP90AB1 (heat shock protein 90 alpha family class B member 1)
- MYH9 (myosin heavy chain 9)
- PRRC2C (proline rich coiled-coil 2C)
- RPL9 (ribosomal protein L9)
- TXNRD1 (thioredoxin reductase 1)
- RPL7 (ribosomal protein L7)
- HSPA8 (heat shock protein family A (Hsp70) member 8)
- PTMA (prothymosin alpha)
- MSN (moesin)
- HNRNPH1 (heterogeneous nuclear ribonucleoprotein H1)
- CTNNB1 (catenin beta 1)
- MKI67 (marker of proliferation Ki-67)
- NUCKS1 (nuclear casein kinase and cyclin dependent kinase substrate 1)
- RPS3 (ribosomal protein S3)
- TPM3 (tropomyosin 3)
- RPS12 (ribosomal protein S12)
- KTN1 (kinectin 1)
- NAV2 (neuron navigator 2)
- FBXO32 (F-box protein 32)
- PAPOLA (poly(A) polymerase alpha)
- SQSTM1 (sequestosome 1)
- RPL37A (ribosomal protein L37a)
- RPLP2 (ribosomal protein lateral stalk subunit P2)
- APLP2 (amyloid beta precursor like protein 2)
- TBL1XR1 (TBL1X/Y related 1)
- CENPF (centromere protein F)
- UBC (ubiquitin C)
- HNRNPA2B1 (heterogeneous nuclear ribonucleoprotein A2/B1)
- MDM2 (MDM2 proto-oncogene)
- HNRNPDL (heterogeneous nuclear ribonucleoprotein D like)
- ELF3 (E74 like ETS transcription factor 3)
- UBR5 (ubiquitin protein ligase E3 component n-recognin 5)
- CLTC (clathrin heavy chain)
- RPL19 (ribosomal protein L19)
- HMGB2 (high mobility group box 2)
- EXT1 (exostosin glycosyltransferase 1)
- CCNL1 (cyclin L1)
- STAT1 (signal transducer and activator of transcription 1)
- GBE1 (1,4-alpha-glucan branching enzyme 1)
- RPS8 (ribosomal protein S8)
- CANX (calnexin)
- RPL11 (ribosomal protein L11)
- RPS13 (ribosomal protein S13)
- RPL32 (ribosomal protein L32)
- RPS23 (ribosomal protein S23)
- SFPQ (splicing factor proline and glutamine rich)
- DSPP (dentin sialophosphoprotein)
- RPS17 (ribosomal protein S17)
- TAF15 (TATA-box binding protein associated factor 15)
- SET (SET nuclear proto-oncogene)
- DSTN (destrin, actin depolymerizing factor)
- TAF1D (TATA-box binding protein associated factor, RNA polymerase I subunit D)
- ADAR (adenosine deaminase RNA specific)
- PPP2R2A (protein phosphatase 2 regulatory subunit Balpha)
- LAMC2 (laminin subunit gamma 2)
- PCBP2 (poly(rC) binding protein 2)
- FHIT (fragile histidine triad diadenosine triphosphatase)
- NFKB1 (nuclear factor kappa B subunit 1)
- MBNL1 (muscleblind like splicing regulator 1)
- HNRNPA1 (heterogeneous nuclear ribonucleoprotein A1)
- RBM25 (RNA binding motif protein 25)
- SMC4 (structural maintenance of chromosomes 4)
- EIF4G2 (eukaryotic translation initiation factor 4 gamma 2)
- RPS27A (ribosomal protein S27a)
- CALM2 (calmodulin 2)
- PKM (pyruvate kinase M1/2)
- HIVEP2 (HIVEP zinc finger 2)
- CNBP (CCHC-type zinc finger nucleic acid binding protein)
- ABTB2 (ankyrin repeat and BTB domain containing 2)
- MYO6 (myosin VI)
- BBX (BBX high mobility group box domain containing)
- HMGA1 (high mobility group AT-hook 1)
- EIF1 (eukaryotic translation initiation factor 1)
- ERBIN (erbb2 interacting protein)
- RBM39 (RNA binding motif protein 39)
- ELL2 (elongation factor for RNA polymerase II 2)
- RPL15 (ribosomal protein L15)
- UPP1 (uridine phosphorylase 1)
- WNK1 (WNK lysine deficient protein kinase 1)
- HNRNPU (heterogeneous nuclear ribonucleoprotein U)
- RPL5 (ribosomal protein L5)
- ARRDC3 (arrestin domain containing 3)
- ZSWIM6 (zinc finger SWIM-type containing 6)
- DSCAM (DS cell adhesion molecule)
- TMSB4X (thymosin beta 4 X-linked)
- RPL38 (ribosomal protein L38)

Gene set: Zileuton_NCI-H2347
Zileuton perturbation in NCI-H2347 cell line (Tahoe Therapeutics)
